Organism: Homo sapiens
Source: Harmonizome dataset LINCS L1000 CMAP Signatures of Differentially Expressed Genes for Small Molecules
Set type: small molecule perturbation
Association: gene-small molecule associations by differential expression of gene following small molecule perturbation
Measurement: gene expression by L1000 assay

Increased expression (90):
1060P11.3, ABCC4, ACTG2, AGR2, ALCAM, AMACR, AREG, ARID5B, ATMIN, ATP9A, BASP1, BCAM, CD9, CDC42BPA, CLDN3, COL4A5, DLK1, DNAJC12, DUSP4, EDN1, EGFR, ESR1, F3, FBN2, FBXO21,
FOLH1, GJA1, GNAI1, GOLGA8A, GOLGA8B, GREB1, GUSBP3, H2AC25, H2BC5, HLA-DPA1, IDS, IGF1R, IGFBP3, IGFBP7, IMPDH2, IRS1, IRS2, KCNN2, KDM4B, LAMA3, LAMA5, LAPTM5, LOC100272216, LRIG1, MAFF,
MAGED1, MARCKSL1, MLPH, MME, MMP1, MOAP1, MZF1, N4BP2L2, NFKBIA, NOP53, NUMA1, OBSL1, P4HTM, PCMTD2, PDE4C, PDZRN3, PLEKHA5, PPBP, PTN, RASSF2, RPL31, RPL36, RSRP1, SAT1, SCNN1A,
SEMA3C, SLC25A6, SORL1, SPATA20, SPDEF, TBX3, TFF1, TFF3, TFPI2, TRA2A, TXNIP, ZMIZ1, ZNF451, ZNF587, ZNF91

Decreased expression (150):
IGKV1-5 DNM1L PCK2 MAD2L1 PLK4 VRK1 ENO1 CCNE2 LMO4 DEPP1 EZH2 CCNA2 BHLHE40 BRCA1 RFC3 PBX3 TACC3 KIF4A TFAP2A CKS1B SHMT1 BUB1 RRM1 TYMS SLC20A1
EIF4EBP1 RCAN1 CHEK2 CDC6 IGLV2-23 FANCI PRC1 SDC2 NUPR1 CDK2 GINS1 TK1 CXCL10 PARP2 CDK1 PHGDH RFC5 FOXM1 TPX2 RFC2 CEP55 HSPA4L DTL S100A9 TUBG1
TMPO KIF20A PIP FEZ1 CCR2 PBK CDC25A FEN1 IGHM H2AX GMNN PGD AKR1B10 LAP3 NEMP1 H4C3 PNP MCM7 STMN1 NCAPG2 AKR1C3 STMN2 TRBC1 MCM3 EBP
SLC7A5 MICB ASCC3 PTTG1 RAD51 NCAPG CYP1B1 MCM10 MCM6 RPL39L RRM2 RAD51AP1 TIMELESS WARS1 IGHD ESPL1 EXO1 IGKC DIO1 XPO7 MELK ZWINT RFC4 MYBL2 ASF1B
CXCL11 NUSAP1 CHEK1 MAMLD1 MCM4 ACOT7 CXCL9 UBE2C RNASEH2A NR3C1 GINS2 HMGB2 CENPA ATAD2 GOT1 PIK3R3 AURKB ERAP2 NDC80 CDKN3 ASNS GARS1 BTG3 DDIT4 CXCL13
CENPU ZWILCH MARS1 PCLAF CXCL12 IKZF1 CCL19 PSPH MSH6 RACGAP1 IGL CLIC4 MCM2 SMC4 PMAIP1 PSAT1 CDC45 BIRC5 CEBPG TRIP13 MSH2 MGP SMC2 HAT1 MCM5

Gene list: BRD-K69932463_AZD-8055_LNCAP_24_h_0.04_um
